LJP006 SKBR3 24H-HG-6-64-01-0.12
Homo sapiens, Enrichr library LINCS L1000 Chem Pert

Set type: genes differentially expressed after treatment with a drug or compound
Resource: https://clue.io/

Up-regulated or higher (49):
- AARS1 (alanyl-tRNA synthetase 1)
- ADGRG6 (adhesion G protein-coupled receptor G6)
- ASNS (asparagine synthetase (glutamine-hydrolyzing))
- ATF4 (activating transcription factor 4)
- CBS (cystathionine beta-synthase)
- CCDC92 (coiled-coil domain containing 92)
- CCND1 (cyclin D1)
- CEMIP (cell migration inducing hyaluronidase 1)
- COL11A1 (collagen type XI alpha 1 chain)
- COL1A1 (collagen type I alpha 1 chain)
- CRIP1 (cysteine rich protein 1)
- CRTAP (cartilage associated protein)
- CSTA (cystatin A)
- CXCL12 (C-X-C motif chemokine ligand 12)
- DDIT4 (DNA damage inducible transcript 4)
- EIF2S3 (eukaryotic translation initiation factor 2 subunit gamma)
- EIF4EBP1 (eukaryotic translation initiation factor 4E binding protein 1)
- GAS1 (growth arrest specific 1)
- GPATCH8 (G-patch domain containing 8)
- H1-0 (H1.0 linker histone)
- HEBP2 (heme binding protein 2)
- IARS2 (isoleucyl-tRNA synthetase 2, mitochondrial)
- KRT19 (keratin 19)
- LAMA3 (laminin subunit alpha 3)
- LY6D (lymphocyte antigen 6 family member D)
- LYRM1 (LYR motif containing 1)
- MAP7 (microtubule associated protein 7)
- MEIS1 (Meis homeobox 1)
- MOCOS (molybdenum cofactor sulfurase)
- NBPF10 (NBPF member 10)
- NMU (neuromedin U)
- NPIPB3 (nuclear pore complex interacting protein family member B3)
- PCDH9 (protocadherin 9)
- PCK2 (phosphoenolpyruvate carboxykinase 2, mitochondrial)
- PERP (p53 apoptosis effector related to PMP22)
- PHGDH (phosphoglycerate dehydrogenase)
- PYCR1 (pyrroline-5-carboxylate reductase 1)
- PYGL (glycogen phosphorylase L)
- S100A14 (S100 calcium binding protein A14)
- SELENOP (selenoprotein P)
- SFRP1 (secreted frizzled related protein 1)
- SPRR3 (small proline rich protein 3)
- TBC1D16 (TBC1 domain family member 16)
- TCN1 (transcobalamin 1)
- TFF3 (trefoil factor 3)
- TOM1L1 (target of myb1 like 1 membrane trafficking protein)
- TOMM20 (translocase of outer mitochondrial membrane 20)
- TRAF5 (TNF receptor associated factor 5)
- VCAN (versican)

Down-regulated or lower (58):
- ADH1B (alcohol dehydrogenase 1B (class I), beta polypeptide)
- APOBEC3B (apolipoprotein B mRNA editing enzyme catalytic subunit 3B)
- ASS1 (argininosuccinate synthase 1)
- BAMBI (BMP and activin membrane bound inhibitor)
- BMP2 (bone morphogenetic protein 2)
- C3 (complement C3)
- C4BPA (complement component 4 binding protein alpha)
- CCDC86 (coiled-coil domain containing 86)
- CCL20 (C-C motif chemokine ligand 20)
- CCL5 (C-C motif chemokine ligand 5)
- CCN1 (cellular communication network factor 1)
- CD8A (CD8 subunit alpha)
- CEACAM7 (CEA cell adhesion molecule 7)
- CKB (creatine kinase B)
- COL4A5 (collagen type IV alpha 5 chain)
- CXCL13 (C-X-C motif chemokine ligand 13)
- CYP4B1 (cytochrome P450 family 4 subfamily B member 1)
- EDN1 (endothelin 1)
- EFNA1 (ephrin A1)
- FAS (Fas cell surface death receptor)
- GBP1 (guanylate binding protein 1)
- GLIPR1 (GLI pathogenesis related 1)
- GNAI1 (G protein subunit alpha i1)
- GZMA (granzyme A)
- GZMK (granzyme K)
- HERC5 (HECT and RLD domain containing E3 ubiquitin protein ligase 5)
- HSPB8 (heat shock protein family B (small) member 8)
- IGF2BP3 (insulin like growth factor 2 mRNA binding protein 3)
- IGHM (immunoglobulin heavy constant mu)
- IGKV1-5 (immunoglobulin kappa variable 1-5)
- ISG15 (ISG15 ubiquitin like modifier)
- JCHAIN (joining chain of multimeric IgA and IgM)
- MCTP1 (multiple C2 and transmembrane domain containing 1)
- MIR22HG (MIR22 host gene)
- MS4A12 (membrane spanning 4-domains A12)
- NEFH (neurofilament heavy chain)
- NELL2 (neural EGFL like 2)
- PDE8B (phosphodiesterase 8B)
- PEG10 (paternally expressed 10)
- PID1 (phosphotyrosine interaction domain containing 1)
- PLPP1 (phospholipid phosphatase 1)
- PTGDS (prostaglandin D2 synthase)
- PTGER4 (prostaglandin E receptor 4)
- RPL37A (ribosomal protein L37a)
- S100A10 (S100 calcium binding protein A10)
- SERPINE1 (serpin family E member 1)
- SFN (stratifin)
- SFTPB (surfactant protein B)
- SFTPC (surfactant protein C)
- SLC26A3 (solute carrier family 26 member 3)
- SNAP25 (synaptosome associated protein 25)
- SPAG4 (sperm associated antigen 4)
- SPTBN1 (spectrin beta, non-erythrocytic 1)
- TGFBR2 (transforming growth factor beta receptor 2)
- TPSAB1 (tryptase alpha/beta 1)
- TPSB2 (tryptase beta 2)
- TUBA4A (tubulin alpha 4a)
- WIF1 (Wnt inhibitory factor 1)
